Set: BRD-K77547509_3-cyclohexyl-6-{4-[3-(trifluoromethyl)phenyl]piperazin-1-yl}pyrimidine-2,4(1H,3H)-dione_PC3_24.0_h_10.0_um
Species: Homo sapiens
Database: Harmonizome dataset LINCS L1000 CMAP Signatures of Differentially Expressed Genes for Small Molecules
Set type: small molecule perturbation
Association: gene-small molecule associations by differential expression of gene following small molecule perturbation
Measurement: gene expression by L1000 assay

Increased expression (32):
1060P11.3, ACKR3, AKAP12, CD74, CDH1, CDKN1A, CLCA4, EMP1, EPAS1, FEZ1, FOSB, GNG11, GPNMB, GSN, H1-2, H2BC21, H2BC8, HBB, HIC2, HSPA1A, IGFBP3, IGKC, IGKV4-1, LAPTM5, LCN2,
MMP9, NPTX2, OPN3, S100A4, SGK1, ST6GAL1, STEAP1

Decreased expression (18):
- CD44 (CD44 molecule (IN blood group))
- CDC25B (cell division cycle 25B)
- ETFB (electron transfer flavoprotein subunit beta)
- GATM (glycine amidinotransferase)
- KRT7 (keratin 7)
- MAPK13 (mitogen-activated protein kinase 13)
- NFIB (nuclear factor I B)
- NME1 (NME/NM23 nucleoside diphosphate kinase 1)
- POLR2L (RNA polymerase II, I and III subunit L)
- POLR3K (RNA polymerase III subunit K)
- PRSS2 (serine protease 2)
- RXYLT1 (ribitol xylosyltransferase 1)
- SKIC2 (SKI2 subunit of superkiller complex)
- STUB1 (STIP1 homology and U-box containing protein 1)
- SUB1 (SUB1 regulator of transcription)
- SUV39H1 (SUV39H1 histone lysine methyltransferase)
- TESC (tescalcin)
- TOM1L1 (target of myb1 like 1 membrane trafficking protein)
